Gene set: CHRNA9 KO mouse GSE18567 sample 2365
Species: Mus musculus
Database: Enrichr library Gene Perturbations from GEO
Study: GSE18567
Set type: genes differentially expressed after knockdown, knockout, mutation or overexpression of the named gene
Resource: http://www.ncbi.nlm.nih.gov/geo/

Up-regulated or higher (343):
1700028I16Rik, 2210409E12Rik, 2410002F23Rik, 2610005L07Rik, 2810004I08Rik, 2900022M07Rik, 2900064K03Rik, 2900084O13Rik, 2900097C17RIK, 4930480K23Rik, 4930545H06Rik, 4930570G19Rik, 4931432E15Rik, 5430404G13Rik, 5730409L17Rik, 6330418B08Rik, 6330436F06RIK, 6330563C09Rik, 6820431F20Rik, 8030497I03Rik, 9330118A15Rik, 9330121K16Rik, 9330177L23RIK, 9530056K15Rik, 9630017O17,
9630021D06RIK, 9630041G16Rik, A330076H08Rik, Abca1, Abhd1, Acvr1c, Adam10, Adcy1, Adgrb2, Ahcyl1, Akap1, Ankrd45, Ano3, Ano8, Dao, Aqp4, Aqr, Arf2, Arhgef33, Arpp21, Arxes1, Atp6v0a1, AU015849, AU019157, Azin1,
B830008J18RIK, Barhl2, Bbof1, BC005561, BC023969, BC068157, Bpnt1, C030023E24Rik, C030026M15Rik, Ca4, Ca8, Hpca, Cadm2, Calb1, Caln1, Camk2b, Camk4, Cbln1, Cbln1os, Cbln3, Ccdc122, Ccdc28b, Cdh7, Cdk14, Celf4,
Cfap97, Cga, Chic1, Chn2, Cidea, Clip3, Cnksr2, Cnpy1, Cntnap1, Cpeb2, Cpeb4, Cplx2, Cripto, Crtam, Cxxc1, D030002E05Rik, D030020J04Rik, D11Ertd80e, D12Ertd123e, D4Ertd298e, D5Buc30e, D730035F11Rik, D9Ertd292e, Dab1, Ddx3y,
Dgkg, Dgkh, Diaph3, Diras2, Dixdc1, Dlg2, Dlg4, Dnm1l, Dnm3, Doc2b, Dpp10, Dpp6, Dr1, Dubr, Dusp5, E030016H06Rik, Ednrb, Ehmt2, Eif2s3y, Eif4a1, Elobl, En2, Epm2aip1, Etnk1, Etv5,
Fam13a, Fgf13, Fgf14, Fmr1, Fos, Frrs1l, Fshb, Fut9, Fzr1, G6pdx, Gabra1, Gabra6, Gabrb2, Gabrb3, Gabrd, Gabrg2, Gad1, Gap43, Gapdh, Gas7, Get3, Gfra1, Gh, Gldc, Gm10997,
Gm15122, Gm2223, Gm3579, Gmfb, Gpam, Gpatch11, Gpc3, Gpd1, Gpr137c, Gpr22, Gria1, Gria4, Grid2, Grik1, Grik2, Grm1, Gtf2i, Gucy1a1, H2ac23, H2bc18, Hoxb5, Hsd17b12, Htr3b, Ids, Il22,
Itpka, Kcna6, Kcnab1, Kcnab2, Kcnd2, Kcnd3, Kcnip3, Kcnip4, Kcnj3, Kcnk10, Kif1a, Kif5c, Kit, Krtap4-13, Krtap4-6, Lancl2, Lin7a, Lin7c, Lrrc3b, Lrrtm2, Lrrtm3, Ly6h, Map1b, Map2, Mapt,
Max, Mctp1, Mid2, Mkrn3, Mme, Mpp4, Msn, Msrb3, Mtss2, Mup7, Myh7, Myl2, Ndst3, Nedd4, Negr1, Net1, Neurod1, Nhlh2, Npas4, Nptx1, Nr1d1, Nr1d2, Nrip3, Nrk, Olfm3,
Otud4, Pagr1a, Pcdh9, Pcdhb8, Pclo, Pcnx2, Pcp2, Pfdn2, Pgap1, Pianp, Pkia, Pkib, Plcxd2, Pon1, Ppp1r17, Prdm8, Prkaa2, Prkcg, Prl, Prl2c2, Psg16, Ptchd1, Ptpn4, Ptprr, Rab18,
Rab40c, Rab5b, Rgs4, Rgs7, Rgs7bp, Rgs8, Rnf112, Rnf14, Rnf182, Rps6kb2, Rtl8c, Satb2, Scamp5, Scd2, Scg2, Scn2a, Serinc1, Sgpl1, Sh3gl2, Shisa6, Sirpa, Slc12a5, Slc16a7, Slc18a2, Slc1a6,
Slc2a3, Slc39a10, Slitrk4, Smco3, Snhg14, Sp3, Spop, Sprn, Spry3, Srsf12, St18, St3gal2, St3gal4, Steap3, Steep1, Stk25, Stmn2, Stom, Stxbp1, Sult4a1, Sv2c, Sybu, Sycp1, Syt1, Syt13,
Tagln3, Tbc1d9, Tdo2, Tenm1, Tfap2b, Tfrc, Tgfbr1, Tll1, Tlr1, Tmem255a, Tmem67, Tmem91, Tmt1a3, Top2b, Trim44, Trmt9b, Trpc1, Tsc22d1, Tspyl1, Ttc7b, Ttll7, Tubb2a-ps2, Txnip, Txnrd1, Ugt8a,
Uncx, Usp9x, Uty, Vamp1, Vamp2, Vps35, Vxn, Wif1, Xk, Zdhhc2, Zfa-ps, Zfp146, Zfp60, Zfp652, Zfp939, Zfp975, Zic1, Zscan29

Down-regulated or lower (256):
Sprr1a, AW112010, Pnpla5, C230034O21Rik, H2-Aa, 4930474N05Rik, Alox12e, Ifi211, Rnase2a, Igkv8-30, Tcl1, Anxa11, Ms4a6b, Cnmd, Cd200r1, Procr, H2-T13, Il1r2, Rpp25, Muc13, Pmaip1, Ms4a7, Lce1a2, P2ry6, Cxcl10,
C3ar1, Cd274, Mx1, Ms4a6c, Saa3, AA986860, Ddx43, H2-T11-ps, Tnfsf13os, Lce1m, Zfp184, Slc7a9, H2-T7, Mmp12, Cwh43, Mlkl, Piwil2, Ercc6, Cxcl9, Ccl20, Tarbp2, Smr3a, 6030422H21Rik, Polr1g, Zfp97,
Rgs1, Pkd2l1, Mlana, Lipf, Adam8, Lypd5, Clec4a3, 1110035E04Rik, Spi1, Ms4a6d, 6720422M22Rik, Unc45b, 4930551O13Rik, Naip5, C3, Clec4d, A130040M12Rik, Cxcl2, Ighg1, Klk5, Zmynd12, Mmp3, Slc34a3, Ccl6, Nts,
Ifi204, Sftpd, Loricrin, Slc35d3, H2-Q7, Lce1a1, Ear3, Or4e5, Fcgr4, Fbxw14, Flg, Cd3g, Ifi209, Dlx2, Cd69, Gm1140, Epx, Clec4e, P2ry10, Dsc1, G530011O06Rik, Ntf5, Hcrtr1, Nlrc5, Folr2,
Bpifb1, 4930431C11Rik, Iglc2, Marco, Gzmb, Gm16316, Iigp1, Itgb2, Rasef, Fcgr3, Slc6a3, Defb6, 4930552P12Rik, Gdpd2, BC100530, Lce1d, Rnf228, 4930583I09Rik, 4930594C11Rik, Ccl3, Rbm46, Retnla, Clec4n, Apod, Csf2rb2,
Gzmc, Ear1, Igkv12-46, Prg3, 4930447A16Rik, Icam1, Ctla4, Lpxn, Ccl7, Gsta1, Myh7b, Stfa2l1, Gm5112, Them5, Timmdc1, A130078K24Rik, Slamf8, 2310047N11Rik, Gsta2, H2-Ab1, Pigr, Eif1ad6, Ifi47, 5830435N17Rik, Ear12,
C1qc, Sprr5, LOC433053, Jchain, Hal, Ear2, Itgax, Krt77, Upk3bl, Lce1c, Igh-VJ558, Lilrb4a, Krt8, Ccl22, Gbp3, 6820408C15Rik, Gbp8, Lgals3, LOC381765, Cxcl5, Ankrd35, St6galnac1, Krtdap, Cxcl1, Ms4a4c,
Hrnr, Ctss, Wfdc17, AI607873, Csprs, Acod1, E330037M01Rik, Bpifa2, Ccl2, Gm3716, Tgtp1, 2610507I01Rik, Ccl5, Ifi202b, Gpr31b, Gimap5, Gzme, Bcl2a1d, Trpv6, Asprv1, Hs3st3a1, 2410021H03Rik, Aif1, Serpina3g, Crct1,
Ccr7, Slfn8, Mpeg1, C2, Atf3, C1qb, Itgae, Ccl12, Ccl9, Ndel1, Klre1, H2-Q6, Cd74, 4933406B17Rik, Trim16, Gzmg, Gzmd, Reg3g, Apol7c, F10, H2-Eb1, BC023105, Socs3, Calhm6, D5Ertd505e,
Prg2, Klrd1, Kcne1, Arg1, Gzmf, Nfil3, Best1, Ada, Mucl2, Cd200r4, D7Ertd316e, Etnppl, Casp1, Fcgr1, Gpr65, Dmbt1, Pgpep1l, Il18r1, Ccl8, Adamdec1, Cxcl13, A530030E21Rik, C030034I22Rik, Myo1f, Gpr171,
Il6, Zfp640, Slc15a3, H2-Q8, Cd14, 2610035D17Rik
